Gene set: BRD2
Species: Homo sapiens
Database: Enrichr library LINCS L1000 CRISPR KO Consensus Sigs
Set type: genes differentially expressed after knockdown, knockout, mutation or overexpression of the named gene
Resource: https://maayanlab.cloud/sigcom-lincs/#/Download

Up-regulated or higher (239):
IRF9, AGL, RPS5, SLN, SOBP, MGP, ZKSCAN1, OPN3, AOPEP, POP5, CTR9, ID3, PBXIP1, GLA, MFSD12, MKNK2, IMPDH2, DHRS2, CARS2, GATM, PFKL, ATF3, NXF1, STX7, CCS,
TUBB6, DIRAS3, BTG1, ANXA4, SLC35D1, RSRP1, RAMP1, RESF1, PCDH9, GPX1, LDLRAP1, CTBP2, GSTA4, PIP5K1B, POR, EIF5, CLCN3, PEX6, HMMR, CADM1, SMC6, DGLUCY, DHTKD1, BECN1, ATF5,
AKR1A1, TMEM134, NQO1, DUOX2, RARRES1, CD55, EPHA4, CSRP2, GOLGA8A, ITGA6, VSNL1, PLA2G2A, CIRBP, FGFR3, CRK, AMMECR1, SERPINA5, FBXO21, S100A13, MPHOSPH8, SLC25A4, ASS1, ALDOB, CENPU, MCOLN1,
NOP56, TM7SF2, PRDX1, DNAJA3, POLD4, PPP1R3C, IL1RN, CCNL2, PTP4A1, HMOX1, CA12, MAGEB2, DNM1L, GALE, TCL1A, TST, SERPINE2, KIF20A, TMEM158, APOC1, CAPN3, BAG1, PSCA, TXNRD1, PRKAR2B,
PRDX4, G3BP1, CD36, BIK, CCNL1, EEF2, TFF1, CHI3L1, ADM, FOXN3, CYP2E1, ISG20, LRPPRC, HSDL2, ARNT2, CCL5, APMAP, USO1, ZNF185, RPS4Y1, FOXD1, LRRC17, TMEM259, TCTA, PSAP,
TSPAN13, KLF2, EIF4A3, ZFP36, NRDC, EXTL2, NOSIP, GATA6, MYC, GDF15, PAPOLA, SESN1, FABP4, ATP10D, MFAP3L, KYNU, REG3A, NMU, FABP6, SPG7, CKS2, PFKM, NDUFA8, STAT1, CBR1,
GSTP1, MUC5B, CKM, BLNK, ALOX5, AK1, LGMN, ID1, ALDH1A1, DDIT4, LCN2, ANAPC5, SQSTM1, TSPYL5, CPS1, GALC, AGR2, CENPE, AKIRIN1, SCGB2A2, AKAP12, JCHAIN, TUBB2A, IGFBP2, HSPA6,
NADK, RFC5, CD9, WASHC4, IFI6, P4HB, SCLY, TRIB2, ELP1, SMARCA5, HSPA2, GPRC5A, SLC38A2, SLC6A8, PLCB3, TMT1A, PEPD, PLCG2, TOB1, NAGK, ABCC10, SRD5A1, DMBT1, TUT7, NAXD,
IL7R, ROBO1, RABGGTB, IGFBP5, TIA1, VNN1, RGS4, TNFSF9, REG1A, DHRS3, TFF3, NPL, CDC20, DLK1, RHOB, CDC37, ATP6V1G1, AKR7A3, KDM3A, DNAJB6, TNFSF4, UBE2G2, AKR7A2, GEM, NT5DC2,
C5AR1, ABCC5, CXCL3, SOX4, S100P, TPD52L1, IPO13, NOP2, ID2, BTG2, COG4, TKTL1, CYCS, PILRB

Down-regulated or lower (249):
NRXN1, PCOLCE, C1S, CXCL14, RCN1, IRX5, LPGAT1, ZNF512B, CHD7, GPX3, COCH, ANXA6, PRNP, IFITM1, CAVIN3, ELF4, RTN1, PTPRM, EPCAM, CCL19, MT1E, NF1, TF, DCK, MICAL2,
PLAC8, TIMM17B, SCD, LAMC2, LPP, CLIC1, IL27RA, FSTL1, ADCY3, SEC14L1, ANP32E, ABCB1, TRIM44, SLC35G2, MANSC1, CD200, ITGB5, PAM, POSTN, FGF9, LPAR1, HDGFL3, KRT17, CRTAP, RELB,
TUBB, NNMT, UBE2E3, HEY1, AMOTL2, CCN2, GPM6A, NUCB2, TAPBP, HIVEP2, MXRA5, PSMB8, SAMD4A, RIN2, KRT14, SORBS3, TNS3, GOLT1B, FBLN2, PCLAF, TGFB1I1, LSM2, USP12, CASP4, PXMP2,
SLC20A1, SLC75A1, TACSTD2, DMAC2L, TJP2, NR1H3, ZNF706, HDAC9, SPRY2, KLHL23, MFAP2, MLLT11, SLIT2, COL4A1, CRIM1, CXCR4, ARMCX6, MXRA7, PCCB, CCND2, MOK, ARHGAP29, FERMT1, PLCE1, STEAP1,
CP, THBS1, NXT2, MCTP1, S100A10, QPRT, DHRS11, TP63, CCN1, MT1F, IFNG, APH1A, HDGF, MATN2, GBP2, DCTN6, GRIA2, BHLHE41, AQP8, MAPK13, MDC1, TMEM176B, NSD2, MUC16, MT1M,
FGFR1, PROCR, ZBED2, SPINT1, RAB38, NXN, MPPED2, MSN, DBN1, ARHGEF5, FMO2, MPDZ, TM4SF1, PIP, RASA4, AGRN, XPO7, ITIH5, IFITM2, GBP1, PRKD3, ENPP2, TFPI2, PMF1, SALL2,
FMO5, TNIP1, AXL, ACKR1, ARMCX1, SLC2A3, SPARC, KRT8, SLC2A4RG, S100A2, FXYD5, PRKCA, CCKBR, CRABP1, SERPINA1, RARRES2, APOD, TSPAN4, MS4A12, KRT5, SUV39H1, GLRB, SOX17, MAPK6, DCTN3,
BLVRA, TYMS, GSTZ1, PDLIM2, RRM1, TRIB3, FRMD4B, NR1D2, CHRDL1, E2F3, BEX3, ARHGDIB, KRT19, DEK, BACE2, SEMA3E, SELENBP1, FTO, AREG, TPBG, PFDN4, PKIG, PXDN, COL4A6, RPIA,
LY6E, PJA1, CYB561, IFITM3, MRPL15, PUF60, TBL1XR1, LGALS8, G0S2, PRDX2, CRYAB, SPART, CRYBG1, FBN2, CNIH4, MMP9, CASD1, PDE4A, SERPING1, SUMO3, KCTD14, PPP1R9A, VPS28, SQOR, VAMP8,
NBN, ACTA2, PCBD1, SGCE, CX3CL1, GNAL, NKX2-2, TAF9B, MGLL, SSPN, GUCY1B1, TMEM176A, PLAT, MCUR1, ANXA3, FKBP10, SLC4A4, PFN1, APOBEC3B, TSPAN7, CTSZ, MRPS28, ACAT2, PDGFC
